# BRD-A58924247_2-[(chloroacetyl)(4-methoxyphenyl)amino]-N-cyclohexyl-2-pyridin-3-ylacetamide_MCF7_24.0_h_10.0_um

Organism: Homo sapiens
Source: Harmonizome dataset LINCS L1000 CMAP Signatures of Differentially Expressed Genes for Small Molecules
Set type: small molecule perturbation
Association: gene-small molecule associations by differential expression of gene following small molecule perturbation
Measurement: gene expression by L1000 assay

Increased expression (65):
- ASNS (asparagine synthetase (glutamine-hydrolyzing))
- CTSL (cathepsin L)
- AKR1B10 (aldo-keto reductase family 1 member B10)
- GPX2 (glutathione peroxidase 2)
- GADD45A (growth arrest and DNA damage inducible alpha)
- RPS11 (ribosomal protein S11)
- LRP10 (LDL receptor related protein 10)
- PMP22 (peripheral myelin protein 22)
- SQSTM1 (sequestosome 1)
- SLC48A1 (solute carrier family 48 member 1)
- MAP1LC3B (microtubule associated protein 1 light chain 3 beta)
- AKR1C1 (aldo-keto reductase family 1 member C1)
- HSPA6 (heat shock protein family A (Hsp70) member 6)
- MICAL2 (microtubule associated monooxygenase, calponin and LIM domain containing 2)
- TMEM158 (transmembrane protein 158)
- STC1 (stanniocalcin 1)
- ME1 (malic enzyme 1)
- G6PD (glucose-6-phosphate dehydrogenase)
- GDF15 (growth differentiation factor 15)
- PHGDH (phosphoglycerate dehydrogenase)
- AKR1C2 (aldo-keto reductase family 1 member C2)
- CEMIP (cell migration inducing hyaluronidase 1)
- PHLDA1 (pleckstrin homology like domain family A member 1)
- GCLM (glutamate-cysteine ligase modifier subunit)
- NDRG1 (N-myc downstream regulated 1)
- SMOX (spermine oxidase)
- BNIP3 (BCL2 interacting protein 3)
- ZMAT3 (zinc finger matrin-type 3)
- HMOX1 (heme oxygenase 1)
- S100A9 (S100 calcium binding protein A9)
- PHLDA2 (pleckstrin homology like domain family A member 2)
- NPTX2 (neuronal pentraxin 2)
- RAP1GAP (RAP1 GTPase activating protein)
- NQO1 (NAD(P)H quinone dehydrogenase 1)
- KDM3A (lysine demethylase 3A)
- ETV5 (ETS variant transcription factor 5)
- FTH1 (ferritin heavy chain 1)
- EPAS1 (endothelial PAS domain protein 1)
- EPHX1 (epoxide hydrolase 1)
- NACC2 (NACC family member 2)
- KYNU (kynureninase)
- TXNRD1 (thioredoxin reductase 1)
- BMP7 (bone morphogenetic protein 7)
- CTSB (cathepsin B)
- NEBL (nebulette)
- FAM171A1 (family with sequence similarity 171 member A1)
- KCTD5 (potassium channel tetramerization domain containing 5)
- FOSL1 (FOS like 1, AP-1 transcription factor subunit)
- PIR (pirin)
- CDKN1A (cyclin dependent kinase inhibitor 1A)
- GNA11 (G protein subunit alpha 11)
- ABCB6 (ATP binding cassette subfamily B member 6 (LAN blood group))
- DUSP1 (dual specificity phosphatase 1)
- SLC7A11 (solute carrier family 7 member 11)
- MAP1B (microtubule associated protein 1B)
- 1060P11.3
- CES1 (carboxylesterase 1)
- VAMP1 (vesicle associated membrane protein 1)
- SLC2A3 (solute carrier family 2 member 3)
- TUBB2B (tubulin beta 2B class IIb)
- SDC3 (syndecan 3)
- JAG1 (jagged canonical Notch ligand 1)
- ABHD4 (abhydrolase domain containing 4, N-acyl phospholipase B)
- TGFBI (transforming growth factor beta induced)
- HSPA1A (heat shock protein family A (Hsp70) member 1A)

Decreased expression (107):
ABLIM1, AGR2, ARHGDIB, ARL6IP5, C2CD5, C3, CA12, CCNA2, CD24, CD58, CDK1, CHEK2, CKS2, COX17, CXCL14, CYB5A, DCK, DCPH1, DNAJC12, DTL, DUT, EFEMP1, ELOVL6, ENPP2, ESR1,
FEN1, FLNB, FXYD3, GALNT6, GATA3, GINS1, GINS2, GUCY1B1, H4C3, HLTF, HMGB2, HOXC6, IFITM1, IFITM2, IFITM3, JCHAIN, LGALS3BP, LOC100505650, LUM, MAD2L1, MCM2, MCM6, MELK, MGP, MMD,
MREG, MRPL42, MUC1, MXRA5, MYB, NAT1, NBN, NEDD9, NET1, NHERF1, NME1, NPY1R, NR2F2, NUSAP1, OLFML3, PCLAF, PCNA, PLEKHF2, PLS1, POLE2, PRSS23, PSMD10, RAB25, RBBP8, RRS1,
SCUBE2, SLC39A6, SLC4A4, SNRPE, SOX4, SPDEF, SRI, SS18L2, STMN1, SUV39H1, TACSTD2, TBC1D9, TCIM, TFF1, TFF3, TMEM106C, TMEM14A, TMEM97, TNFSF10, TOP2A, TPBG, TSPAN13, TSPAN6, TUSC3, TXNDC9,
TYMS, UBE2C, UGCG, VRK1, WEE1, XBP1, ZNF22
